Organism: Homo sapiens
Source: Harmonizome dataset CMAP Signatures of Differentially Expressed Genes for Small Molecules
Set type: small molecule perturbation
Association: gene-small molecule associations by differential expression of gene following small molecule perturbation
Measurement: gene expression by microarray

Increased expression (100):
- SLCO4C1 (solute carrier organic anion transporter family member 4C1)
- LEPROT (leptin receptor overlapping transcript)
- GFOD3P (Gfo/Idh/MocA-like oxidoreductase domain containing 3, pseudogene)
- CTDP1 (CTD phosphatase 1)
- ABCC8 (ATP binding cassette subfamily C member 8)
- DMPK (DM1 protein kinase)
- RER1 (retention in endoplasmic reticulum sorting receptor 1)
- IL11 (interleukin 11)
- CPNE7 (copine 7)
- GLRX (glutaredoxin)
- PTCRA (pre T cell antigen receptor alpha)
- ANP32A (acidic nuclear phosphoprotein 32 family member A)
- NSD3 (nuclear receptor binding SET domain protein 3)
- MED15 (mediator complex subunit 15)
- RAD54B (RAD54 homolog B)
- PMEL (premelanosome protein)
- ADGRL1 (adhesion G protein-coupled receptor L1)
- B3GNT4 (UDP-GlcNAc:betaGal beta-1,3-N-acetylglucosaminyltransferase 4)
- CNTN1 (contactin 1)
- RGS10 (regulator of G protein signaling 10)
- MUC3B (mucin 3B, cell surface associated)
- MARS1 (methionyl-tRNA synthetase 1)
- SZT2 (SZT2 subunit of KICSTOR complex)
- MFAP3 (microfibril associated protein 3)
- APOL2 (apolipoprotein L2)
- AFAP1 (actin filament associated protein 1)
- ACVR1B (activin A receptor type 1B)
- FGF5 (fibroblast growth factor 5)
- GPR137 (G protein-coupled receptor 137)
- ZZEF1 (zinc finger ZZ-type and EF-hand domain containing 1)
- CACNA1H (calcium voltage-gated channel subunit alpha1 H)
- SPRY1 (sprouty RTK signaling antagonist 1)
- PARG (poly(ADP-ribose) glycohydrolase)
- KCNN1 (potassium calcium-activated channel subfamily N member 1)
- HR (HR lysine demethylase and nuclear receptor corepressor)
- PER1 (period circadian regulator 1)
- RNF126P1 (ring finger protein 126 pseudogene 1)
- SQLE (squalene epoxidase)
- PCSK6 (proprotein convertase subtilisin/kexin type 6)
- BBS9 (Bardet-Biedl syndrome 9)
- BHLHE40 (basic helix-loop-helix family member e40)
- NUMA1 (nuclear mitotic apparatus protein 1)
- SPHK2 (sphingosine kinase 2)
- UBA7 (ubiquitin like modifier activating enzyme 7)
- NPC1 (NPC intracellular cholesterol transporter 1)
- CD8A (CD8 subunit alpha)
- ZDHHC11 (zDHHC palmitoyltransferase 11)
- CNPPD1 (cyclin Pas1/PHO80 domain containing 1)
- HSPA6 (heat shock protein family A (Hsp70) member 6)
- MYOZ3 (myozenin 3)
- ATP7A (ATPase copper transporting alpha)
- ZNF10 (zinc finger protein 10)
- SLC17A7 (solute carrier family 17 member 7)
- ITPR1 (inositol 1,4,5-trisphosphate receptor type 1)
- GM2A (ganglioside GM2 activator)
- BAIAP3 (BAI1 associated protein 3)
- TBX19 (T-box transcription factor 19)
- TP63 (tumor protein p63)
- STK3 (serine/threonine kinase 3)
- MTM1 (myotubularin 1)
- PDCD6 (programmed cell death 6)
- LRP2 (LDL receptor related protein 2)
- TAF1 (TATA-box binding protein associated factor 1)
- BAZ1B (bromodomain adjacent to zinc finger domain 1B)
- TRMT9B (tRNA methyltransferase 9B (putative))
- ICA1 (islet cell autoantigen 1)
- PTPN21 (protein tyrosine phosphatase non-receptor type 21)
- PWAR5 (Prader Willi/Angelman region RNA 5)
- CNNM2 (cyclin and CBS domain divalent metal cation transport mediator 2)
- WHRN (whirlin)
- IGHA1 (immunoglobulin heavy constant alpha 1)
- PLA2G3 (phospholipase A2 group III)
- NPM3 (nucleophosmin/nucleoplasmin 3)
- ZNF235 (zinc finger protein 235)
- IFT54 (intraflagellar transport 54)
- STC1 (stanniocalcin 1)
- HAP1 (huntingtin associated protein 1)
- ICOSLG (inducible T cell costimulator ligand)
- SUGP1 (SURP and G-patch domain containing 1)
- PPP2R3B (protein phosphatase 2 regulatory subunit B''beta)
- KAT6A (lysine acetyltransferase 6A)
- ALDH1L1 (aldehyde dehydrogenase 1 family member L1)
- FBXL7 (F-box and leucine rich repeat protein 7)
- CCNT2 (cyclin T2)
- PLIN2 (perilipin 2)
- ARC (activity regulated cytoskeleton associated protein)
- ALDH7A1 (aldehyde dehydrogenase 7 family member A1)
- TFAP4 (transcription factor AP-4)
- KCTD17 (potassium channel tetramerization domain containing 17)
- WNT10B (Wnt family member 10B)
- SYMPK (symplekin scaffold protein)
- F13A1 (coagulation factor XIII A chain)
- SLC35E2A (solute carrier family 35 member E2A (pseudogene))
- SERGEF (secretion regulating guanine nucleotide exchange factor)
- ZNF862 (zinc finger protein 862)
- GPATCH3 (G-patch domain containing 3)
- VLDLR (very low density lipoprotein receptor)
- BIN1 (bridging integrator 1)
- SLC11A1 (solute carrier family 11 member 1)
- RAB11B (RAB11B, member RAS oncogene family)

Decreased expression (97):
- ACTL8 (actin like 8)
- ADGRG2 (adhesion G protein-coupled receptor G2)
- APOLD1 (apolipoprotein L domain containing 1)
- ARL15 (ARF like GTPase 15)
- ATG2B (autophagy related 2B)
- ATG9A (autophagy related 9A)
- ATP8B2 (ATPase phospholipid transporting 8B2)
- BEX4 (brain expressed X-linked 4)
- C1orf105 (chromosome 1 open reading frame 105)
- CACNA2D2 (calcium voltage-gated channel auxiliary subunit alpha2delta 2)
- CATSPERZ (catsper channel auxiliary subunit zeta)
- CCDC170 (coiled-coil domain containing 170)
- CERS4 (ceramide synthase 4)
- CHMP6 (charged multivesicular body protein 6)
- CIDEC (cell death inducing DFFA like effector c)
- CIRSR (corepressor of RBPJ and splicing regulator)
- CLBA1 (clathrin binding box of aftiphilin containing 1)
- CRY2 (cryptochrome circadian regulator 2)
- CUZD1 (CUB and zona pellucida like domains 1)
- DCAF4 (DDB1 and CUL4 associated factor 4)
- DFFB (DNA fragmentation factor subunit beta)
- DNAJC28 (DnaJ heat shock protein family (Hsp40) member C28)
- DYNC2H1 (dynein cytoplasmic 2 heavy chain 1)
- DZANK1 (double zinc ribbon and ankyrin repeat domains 1)
- EIF2S3 (eukaryotic translation initiation factor 2 subunit gamma)
- EMID1 (EMI domain containing 1)
- EPB41L5 (erythrocyte membrane protein band 4.1 like 5)
- ERCC4 (ERCC excision repair 4, endonuclease catalytic subunit)
- FBXW4P1 (F-box and WD repeat domain containing 4 pseudogene 1)
- FRS2 (fibroblast growth factor receptor substrate 2)
- FUZ (fuzzy planar cell polarity protein)
- GALNT12 (polypeptide N-acetylgalactosaminyltransferase 12)
- GATC (glutamyl-tRNA amidotransferase subunit C)
- GINS4 (GINS complex subunit 4)
- GPR19 (G protein-coupled receptor 19)
- GTF2H3 (general transcription factor IIH subunit 3)
- GUSBP3 (GUSB pseudogene 3)
- H4C6 (H4 clustered histone 6)
- HDAC7 (histone deacetylase 7)
- HERC6 (HECT and RLD domain containing E3 ubiquitin protein ligase family member 6)
- HOXC10 (homeobox C10)
- IRAK4 (interleukin 1 receptor associated kinase 4)
- ITGA3 (integrin subunit alpha 3)
- ITPKB (inositol-trisphosphate 3-kinase B)
- KREMEN2 (kringle containing transmembrane protein 2)
- LPXN (leupaxin)
- MACF1 (microtubule actin crosslinking factor 1)
- MAGI1 (membrane associated guanylate kinase, WW and PDZ domain containing 1)
- MANBA (mannosidase beta)
- MBNL3 (muscleblind like splicing regulator 3)
- MCC (MCC regulator of Wnt signaling pathway)
- MED18 (mediator complex subunit 18)
- MGC12488
- NAV2 (neuron navigator 2)
- NOD1 (nucleotide binding oligomerization domain containing 1)
- ODAD2 (outer dynein arm docking complex subunit 2)
- ONECUT2 (one cut homeobox 2)
- OTUB2 (OTU deubiquitinase, ubiquitin aldehyde binding 2)
- OVOL1 (ovo like transcriptional repressor 1)
- PLEKHA6 (pleckstrin homology domain containing A6)
- POLH (DNA polymerase eta)
- PRAMEF11 (PRAME family member 11)
- PRRG4 (proline rich and Gla domain 4)
- QPCTL (glutaminyl-peptide cyclotransferase like)
- RALGPS2 (Ral GEF with PH domain and SH3 binding motif 2)
- RFTN1 (raftlin, lipid raft linker 1)
- RIN1 (Ras and Rab interactor 1)
- RNF2 (ring finger protein 2)
- RPL23AP32 (ribosomal protein L23a pseudogene 32)
- SCN1B (sodium voltage-gated channel beta subunit 1)
- SERPINA5 (serpin family A member 5)
- SIGLEC15 (sialic acid binding Ig like lectin 15)
- SIX1 (SIX homeobox 1)
- SLC12A9 (solute carrier family 12 member 9)
- SLC35E3 (solute carrier family 35 member E3)
- SND1-IT1 (SND1 intronic transcript 1)
- SNHG20 (small nucleolar RNA host gene 20)
- SPRY2 (sprouty RTK signaling antagonist 2)
- SSR3 (signal sequence receptor subunit 3)
- TAOK1 (TAO kinase 1)
- TIMM50 (translocase of inner mitochondrial membrane 50)
- TMEM209 (transmembrane protein 209)
- TTC33 (tetratricopeptide repeat domain 33)
- UNC119 (unc-119 lipid binding chaperone)
- USP36 (ubiquitin specific peptidase 36)
- VASH1 (vasohibin 1)
- VAV1 (vav guanine nucleotide exchange factor 1)
- WDR76 (WD repeat domain 76)
- XPNPEP3 (X-prolyl aminopeptidase 3)
- XRCC2 (X-ray repair cross complementing 2)
- ZDHHC14 (zDHHC palmitoyltransferase 14)
- ZMAT5 (zinc finger matrin-type 5)
- ZNF324 (zinc finger protein 324)
- ZNF552 (zinc finger protein 552)
- ZNF571 (zinc finger protein 571)
- ZNF652 (zinc finger protein 652)
- ZSCAN31 (zinc finger and SCAN domain containing 31)

Gene list: cyclobenzaprine-3268
